Organism: Mus musculus
Source: Enrichr library RNAseq Automatic GEO Signatures Mouse
Set type: genes differentially expressed between conditions of a GEO RNA-seq study

Up-regulated or higher (250):
Phkb, Rnf170, Ptger1, Olfm3, Gm10147, Heph, Tnrc6c, Rtl8c, Tbc1d22a, Ttn, Slc25a36, Ggh, Ccdc27, Sybu, Arid4b, Cerk, Serpinb7, Vamp4, Iigp1c, Ostn, Grk4, Rabac1, Mageb7-ps, Exoc3l, Ppp1r2,
Rprd1a, Fggy, Capn6, Nktr, Msh5, Tk2, Fbxl20, Dmtf1l, Thsd7a, Rsrp1, Csgalnact2, Sntb2, Nucb2, Rtl8a, Pcdh10, Alcam, Amt, Rspry1, Hps1, GM21750, Slc4a10, Csmd3, Fam32a, Lipi, Tppp3,
Oxr1, Gm904, Trafd1, Bace1, Rbms3, Endov, Dstyk, Rbl2, Cd59a, Slc38a10, Psd, Ssbp4, Lpcat2, Ptprj, Eml6, Tmem50a, Kansl1, Egfr, Haghl, Ccdc28a, P4hb, Nudt16, Ccdc159, Tmem35b, Tcf25,
Smarca2, Gm16574, Espnl, Bbs2, Efcab8, Fbxo2, Hpse2, Tmed3, Plag1, Nsd3, Phf21a, Aspa, 2610008E11Rik, Vegfc, Zfp866, Gm381, Naip2, Cyfip2, Gm5421, Igf2r, Naga, Garin5a, Rassf9, Tcp11x2, Ccl27a,
Kremen1, Gpr107, Aldh1a1, Loxl1, Uvssa, Mctp1, Cyp4v3, Thsd1, Eda2r, C4bp, Calcb, Prr32, Hacl2, Cst3, Cd81, Matn2, Sp140, 4833420G17Rik, Nid2, Dlg2, Tmem127, Slc22a17, Gng7, Ccndbp1, Unc13b,
Sema3c, Mas1, Cadm2, Smim14, Iqsec2, Ndn, Pcdh9, Igfals, Zfr2, Samsn1, Kcnip4, Arb2a, F830016B08Rik, Zfp276, Eya2, Angpt1, Gosr2, Il11ra3, Nrp1, Npff, Spata2l, Nova1, Fam120b, Akap11, Slfn4,
Pla2g5, Acss3, Mrgpre, Cant1, Bmp5, Maf1, Use1, Vmn1r65, BC029722, Tmub2, Sharpin, Gm15128, Il1rapl1, Hapln4, 1700049E17Rik2, Itfg1, Atat1, Igfbp5, Smg6, Nek1, Cdc16, Crtc1, AC133103.1, AC132444.1, Nfat5,
Vit, Zmat1, Cdon, Il11ra2, Itm2a, Rhbdf2, Hexa, Ulk2, 1700001O22Rik, Cd84, Eps15l1, Pcdh20, Gja1, Zdhhc1, Abcg4, Plekhb2, Cnpy2, Ddx17, Il11ra1, Dach2, Pyroxd2, Dnajc18, Fkbp7, Nck1, Tbcel,
Gm14632, Tmc3, Izumo4, Cd46, AC125149.3, Comp, Baz2b, Mmp2, Crlf1, B4gat1, Stx5a, 9530068E07Rik, Fndc3b, Akr1c13, Adamtsl1, Thra, Galr2, Ankrd46, Enpp1, Mxd4, Hdac8, Gm3257, Pik3r4, Pi15, Tspan3,
Ampd3, Rab4a, Gpr174, Dync1li2, Vps11, Ankrd11, Zfta, Adamts2, Atrx, Ghr, Sgk3, Snx32, Capns2, Rnf182, Eps8l3, Tm6sf2, Sp140l2, Cacnb2, Tex264, Rida, Cfap46, Os9, Dpp8, Arsg, Lingo2

Down-regulated or lower (250):
2510009E07Rik, 3830403N18Rik, 4930453N24Rik, 5730507C01Rik, Aacs, Acsbg1, Adgra3, Ado, Ahcyl, Ak6, Anp32a, Anp32b, Anp32e, Aplp1, Arhgap19, Arl8b, Asf1b, Asns, Aurka, Best2, Bhlhe40, Bri3bp, Cad, Ccdc6, Ccdc77,
Ccdc85c, Ccne1, Cct7, Cct8, Cdc25a, Cdc34, Cdca3, Cdca7l, Cebpz, Cenpw, Cetn2, Cinp, Cks1b, Cldn12, Clns1a, Cnbp, Cnot9, Coq4, Cpsf2, Crcp, Cse1l, Cstf1, Cstf2, Ctsz, Cul1,
Dctpp1, Ddx1, Ddx18, Ddx27, Dpy30, Dtymk, Dusp10, Dusp9, E2f6, Ebna1bp2, Egln3, Eif2s1, Eif4g1, Eif5a, Eml4, Erh, Esf1, Exosc2, Fam3c, Fancl, Farsa, Fbl, Fkbp4, Fus, Fxn,
Fzr1, Gale, Gapdh, Gatad1, Gcsh, Gemin2, Gins1, Gm13394, Gm14326, GM20390, Gm7902, Gspt1, H1f10, Hat1, Haus3, Haus5, Hmmr, Hnrnpab, Hras, Ifrd2, Il17d, Impdh1, Incenp, Ipo8, Kbtbd2,
Ldha, Lin9, Lmnb2, Lrpprc, Lsm11, Lsm14b, Lsm3, Lsm8, Ly75, Lyar, Macroh2a2, Mbnl1, Met, Mid2, Mix23, Mogs, Mrpl40, Mrto4, Msrb2, Mtcl2, Mtf2, Mthfd1, Mybbp1a, Ncapg2, Ndc1,
Nme1, Noc2l, Notch1, Nsun2, Nt5c3, Nucks1, Nup205, Ogg1, Opa3, Pa2g4, Pals2, Pank1, Pbk, Pdap1, Pdcd2, Pfdn4, Pfdn6, Pfkfb1, Pgam1, Pgp, Pitrm1, Pmf1, Polr1a, Rpa2, Polr1b, Pop1,
Pop7, Pot1a, Ppan, Ppp1ca, Ppp1r14b, Ppp1r8, Prdx2, Prep, Prkar2a, Prmt1, Prxl2b, Psat1, Psma7, Psmc1, Psmd14, Ptges3, Pwp2, Rad23b, Ran, Ranbp1, Raph1, Rbl1, Rbm14, Rcc1, Rdh13,
Rfc4, Rhox5, Riox2, Rmp64, Rnaseh2a, Ror2, Rpa3, Rrm2, Rrs1, Rtel1, Ruvbl1, Ruvbl2, Sdad1, Sec13, Sephs2, Serbp1, Set, Sgpl1, Shmt1, Snrpa1, Snrpb, Snrpd1, Snrpd3, Snrpf, Acat2,
Spag5, Stip1, Stk4, Stoml2, Strap, Suz12, Syne2, Tamm41, Tatdn2, Tbrg4, Tcp1, Thoc6, Thumpd1, Timeless, Timm8a1, Tmeff1, Tnpo3, Trmt1, Trmt5, Trmt61a, Trnt1, Trp53rka, Trub2, Ttf2, Tubb4b,
U2af2, Uba2, Ube2s, Ubqln4, Ung, Usp1, Usp14, Usp39, Usp5, Vars1, Vdac2, Vrk1, Wbp11, Wdr46, Xlr, Xpo1, Xpo4, Xpo5, Xrcc2, Yeats4, Zbtb21, Zc3h14, Zfp143, Zfp968

Gene set: Zfp217 Orchestrates M6A Adipogenic GSE119564 1
Study: GSE119564
